Organism: Homo sapiens
Source: Enrichr library LINCS L1000 Chem Pert
Set type: genes differentially expressed after treatment with a drug or compound
Resource: https://clue.io/

Up-regulated or higher (220):
A4GALT, AASS, ABRAXAS2, ACAN, ACAP1, ADGRA3, ADH5, ADRA2C, AGGF1, AK2, AKAP8L, AKAP9, AKR1B1, AKR1C2, ANKRD12, ANKRD17, ANKRD6, ANP32A, ANXA2P1, ANXA4, AOC4P, AP1S1, AP1S2, AP2S1, AP3S2,
APOE, APOO, AQP1, ARG2, ARHGAP35, ARID1A, ARL4C, ASB4, ATP11A, ATP1A1, ATP5F1C, ATP5F1D, ATP6V0C, ATP6V1E1, ATPAF2, AURKA, B3GNT1, BAP1, BBX, BCAN, BCL6, BEX4, BID, BRCA2, BRS3,
BSPRY, BTD, BTNL3, C11ORF48, C11orf71, C5, C6orf62, CACNA1B, CACNA1D, CACNG4, CACNG5, CANX, CAPN10, CASP1, CASQ1, CBX3, CCDC25, CCDC59, CCL25, CCND1, CCND3, CCR9, CD59, CD81, CD99,
CDC40, CDC42EP1, CDH15, CDHR1, CDK10, CHI3L1, CHMP4A, CHRD, CLN3, CNTN1, COL1A1, COPS7A, COPZ2, CPB2, CRKL, CST8, CSTF1, CT62, CTBP1, CYB5B, CYP2R1, CZIB, DCLRE1C, DDC, DDX28,
DDX31, DERA, DICER1, DNAI2, DNAJB1, DNMT3L, DPM2, DYNC1LI1, DYNLT1, E2F2, ECEL1, EDA, EDEM3, EIF2S2, EN1, EP300, EPOR, ERG, ERLIN1, ESR1, ETV2, EZH1, FAM168B, FAM53C, FBL,
FBXL12, FNBP1, FNDC4, FOSL2, FOXO1, GABRB3, GAPDH, GLRX3, GPR107, GPR22, GUCY1B1, GULP1, GYG2, H3-3B, H4C4, HADHA, HEBP1, HEMK1, HFE, HIGD1B, HIGD2A, HLA-C, HLA-E, HLF, HLTF,
HNF4G, HNRNPAB, HNRNPDL, HSP90B1, HSPH1, IGHM, IRS4, ITGA4, JPT2, KCNK1, KIF5C, LAP3, LIMCH1, LOC57399, LOXL1, MAIP1, MAP4K5, MELK, MNAT1, MPIG6B, MRPL11, NABP1, NREP, NUSAP1, OGFOD3,
P4HTM, PCM1, PGRMC1, PHKB, PKP3, POLE2, POU5F1P4, PPP1R9A, PPP3CA, PRCP, PRKAG2, PTPRF, PUDP, PWP1, QTGAL, RABL6, RAD50, REG1CP, REX1BD, RHOV, RITA1, RNF167, RNH1, RTCB, SBSPON,
SMC1A, SMNDC1, SORBS3, SPACA9, STIMATE, TAF1A, TAF4, TBC1D9B, TBXA2R, TIMP3, TKFC, TMEM97, TRAPPC3, TRIM13, TSPOAP1, UBE2C, UBQLN2, VAV3, VWA7, ZNF586

Down-regulated or lower (176):
ACSBG1 ACTB ACTR5 ADAM5 ADK ADM AFF1 AGGF1 AJAP1 ALG12 ALMS1 ALPG ALPK3 AMD1 AMH ANKHD1 ANKLE2 ANKRD27 ANXA2P3 AP2B1 APAF1 APC2 APPBP2 ARHGDIB ARHGEF40
ART3 ASB1 ASB4 ATF1 ATF4 ATP6V0A4 ATP6V0E1 AXIN1 BAIAP2 BBIP1 BCAR3 BCKDHB BCL6 BTG2 BTN3A1 C6orf120 CACNA1I CACNA1S CACNG1 CACNG2 CADM4 CAMSAP1 CASK CD40 CD47
CD68 CD84 CD86 CDC14A CDC16 CDHR5 CDKL3 CDKL5 CENPA CES3 CFAP410 CHIC2 CHMP7 CHST3 CLEC1B CLEC5A CNOT7 COL4A6 COL5A1 COPB2 COX11 COX7A2 COX7B CPSF7 CR2
CROCCP3 CRYBB1 CTAG2 CTNNA1 CTSE CUL9 CYP2A7P1 DAXX DBN1 DCAKD DECR2 DEGS1 DHX34 DLX5 DMPK DNAI1 DPF2 DTX2 DUSP3 EFNA4 EIF1 EIF2B3 EIF4G1 ELF4 EPB41L1
EPHA4 ERBB2 FADS1 FERMT2 FGF18 FLJ11292 FOXG1 FYN GABRA5 GABRP GABRR2 GFI1B GK GMIP GNB1 GORASP2 GPD2 GPR161 GRB14 GRK3 GRM4 GUCY1A2 GZMK H2AC4 H2AC6
H2AC8 HCN2 HESX1 HILPDA HNRNPC HNRNPH3 HOOK1 HR44 HROB ID4 IKBKE INTS3 ITGA2B KAZN KCNK15 KIF14 KIFBP KYAT3 LINC01565 LRRC41 LSR MYL9 NAV2 NENF NOS2
NPRL3 NRAS NT5DC2 NUP133 OXCT1 OXSM PAICS PPFIBP2 PPP1R13B PSME2 PSMG1 PTK2 PTPN21 RUVBL1 SACK1E SCARB1 STAT5B TACC2 TEX30 TGFBR2 TIMM17B TJP1 TRAPPC6A TRIM2 WSB1
ZC2HC1C

Set: CPC005 PC3 24H-manumycin a-10.0
